# CPC004 HCC515 24H-prednisolone acetate-10.0

Organism: Homo sapiens
Source: Enrichr library LINCS L1000 Chem Pert
Set type: genes differentially expressed after treatment with a drug or compound
Resource: https://clue.io/

Up-regulated or higher (79):
RPA1 CDYL RFX1 ERG ADGRG1 HAUS5 EDA2R ABHD2 NPBWR2 SPATA6 DTNB IFNA2 ASIC2 ARFIP1 APOBEC3B ING1 P2RY2 WNT7A EHD2 SMNDC1 CYP1A2 AGO2 APMAP IKZF1 ALOX5AP
HLA-DRA ATP6V0E1 CLSTN3 ADRA2B GNAT1 DNAJA2 RREB1 RPL18 CNOT8 PCM1 HTR5A BTF3P11 HERC6 ARIH1 RFPL2 LIMCH1 ATP2B2 PLXNA1 WSB2 PMP22 DMWD EPS8 SLC3A2 NRSN2 NQO2
PPIL2 PHKB SLC14A2 OR10J1 SOX11 NPHP4 ADAP1 NPEPL1 RBPMS CSF2RA REEP4 EPOR PKLR APBA1 ESR1 GTF2H2B TRIM13 IL16 C6orf62 NRTN LGI1 DAPK1 PPP1R14B BTBD2 APOBEC3A
ACO2 BMP7 ADAMTS8 WIPF2

Down-regulated or lower (65):
- CMAS (cytidine monophosphate N-acetylneuraminic acid synthetase)
- ADCY2 (adenylate cyclase 2)
- ALDH3A2 (aldehyde dehydrogenase 3 family member A2)
- CACYBP (calcyclin binding protein)
- ALX3 (ALX homeobox 3)
- CALY (calcyon neuron specific vesicular protein)
- ZNF83 (zinc finger protein 83)
- APOOL (apolipoprotein O like)
- HAVCR1 (hepatitis A virus cellular receptor 1)
- CPNE6 (copine 6)
- DAPK3 (death associated protein kinase 3)
- TFAP2A (transcription factor AP-2 alpha)
- CCL5 (C-C motif chemokine ligand 5)
- EHMT1 (euchromatic histone lysine methyltransferase 1)
- TRAPPC6A (trafficking protein particle complex subunit 6A)
- IDUA (alpha-L-iduronidase)
- CACNB2 (calcium voltage-gated channel auxiliary subunit beta 2)
- LMAN1 (lectin, mannose binding 1)
- APOE (apolipoprotein E)
- FAM131B (family with sequence similarity 131 member B)
- WEE1 (WEE1 G2 checkpoint kinase)
- OXA1L (OXA1L mitochondrial inner membrane insertase)
- GAPVD1 (GTPase activating protein and VPS9 domains 1)
- CD86 (CD86 molecule)
- TMEM97 (transmembrane protein 97)
- NR3C1 (nuclear receptor subfamily 3 group C member 1)
- DNAJC12 (DnaJ heat shock protein family (Hsp40) member C12)
- ACSL5 (acyl-CoA synthetase long chain family member 5)
- ADAM23 (ADAM metallopeptidase domain 23)
- TCERG1 (transcription elongation regulator 1)
- ACYP2 (acylphosphatase 2)
- BHLHE40 (basic helix-loop-helix family member e40)
- GPRASP3 (G protein-coupled receptor associated sorting protein family member 3)
- LHX1 (LIM homeobox 1)
- DTX2 (deltex E3 ubiquitin ligase 2)
- GPD2 (glycerol-3-phosphate dehydrogenase 2)
- NOSIP (nitric oxide synthase interacting protein)
- ADCK2 (aarF domain containing kinase 2)
- CRB1 (crumbs cell polarity complex component 1)
- JAG1 (jagged canonical Notch ligand 1)
- PTPN21 (protein tyrosine phosphatase non-receptor type 21)
- ACTL8 (actin like 8)
- CASKIN2 (CASK interacting protein 2)
- ZNF91 (zinc finger protein 91)
- COL10A1 (collagen type X alpha 1 chain)
- ZNF821 (zinc finger protein 821)
- TRAM2 (translocation associated membrane protein 2)
- CHRNA4 (cholinergic receptor nicotinic alpha 4 subunit)
- CA14 (carbonic anhydrase 14)
- API5 (apoptosis inhibitor 5)
- AIMP2 (aminoacyl tRNA synthetase complex interacting multifunctional protein 2)
- COPS8 (COP9 signalosome subunit 8)
- CHIC2 (cysteine rich hydrophobic domain 2)
- CDKN2D (cyclin dependent kinase inhibitor 2D)
- AKR1C1 (aldo-keto reductase family 1 member C1)
- H2BC8 (H2B clustered histone 8)
- CARMIL1 (capping protein regulator and myosin 1 linker 1)
- ATP6V1D (ATPase H+ transporting V1 subunit D)
- ZNF862 (zinc finger protein 862)
- DPYD (dihydropyrimidine dehydrogenase)
- EVX1 (even-skipped homeobox 1)
- BTN2A2 (butyrophilin subfamily 2 member A2)
- PIGB (phosphatidylinositol glycan anchor biosynthesis class B)
- GYG2 (glycogenin 2)
- BCAT1 (branched chain amino acid transaminase 1)
